# CPC014 A549 24H-s1104-10.0

Organism: Homo sapiens
Source: Enrichr library LINCS L1000 Chem Pert
Set type: genes differentially expressed after treatment with a drug or compound
Resource: https://clue.io/

Up-regulated or higher (113):
- NRSN2 (neurensin 2)
- PNP (purine nucleoside phosphorylase)
- COPS7A (COP9 signalosome subunit 7A)
- PRNP (prion protein (Kanno blood group))
- TANC2 (tetratricopeptide repeat, ankyrin repeat and coiled-coil containing 2)
- KCTD14 (potassium channel tetramerization domain containing 14)
- RAB3GAP2 (RAB3 GTPase activating non-catalytic protein subunit 2)
- HCG4B (HLA complex group 4B)
- PTPN21 (protein tyrosine phosphatase non-receptor type 21)
- TLCD3A (TLC domain containing 3A)
- ADARB2 (adenosine deaminase RNA specific B2 (inactive))
- CCNA2 (cyclin A2)
- CD244 (CD244 molecule)
- DCTD (dCMP deaminase)
- GGT1 (gamma-glutamyltransferase 1)
- SPR (sepiapterin reductase)
- TCF12 (transcription factor 12)
- EIF2S2 (eukaryotic translation initiation factor 2 subunit beta)
- AP2S1 (adaptor related protein complex 2 subunit sigma 1)
- PPP6C (protein phosphatase 6 catalytic subunit)
- ASMT (acetylserotonin O-methyltransferase)
- EI24 (EI24 autophagy associated transmembrane protein)
- DDX42 (DEAD-box helicase 42)
- CCL25 (C-C motif chemokine ligand 25)
- NOP14-AS1 (NOP14 antisense RNA 1)
- CTBP2 (C-terminal binding protein 2)
- PRCP (prolylcarboxypeptidase)
- FGF6 (fibroblast growth factor 6)
- H2BC4 (H2B clustered histone 4)
- JPT2 (Jupiter microtubule associated homolog 2)
- ALAD (aminolevulinate dehydratase)
- REX1BD (required for excision 1-B domain containing)
- CNPPD1 (cyclin Pas1/PHO80 domain containing 1)
- HDAC6 (histone deacetylase 6)
- ANKRD10 (ankyrin repeat domain 10)
- TAOK2 (TAO kinase 2)
- ADAMTS7 (ADAM metallopeptidase with thrombospondin type 1 motif 7)
- ATG12 (autophagy related 12)
- CCND2 (cyclin D2)
- BAP1 (BRCA1 associated deubiquitinase 1)
- CHD8 (chromodomain helicase DNA binding protein 8)
- HLA-DRA (major histocompatibility complex, class II, DR alpha)
- CCDC59 (coiled-coil domain containing 59)
- B9D2 (B9 domain containing 2)
- HNRNPL (heterogeneous nuclear ribonucleoprotein L)
- RAD50 (RAD50 double strand break repair protein)
- IL22RA1 (interleukin 22 receptor subunit alpha 1)
- CDK13 (cyclin dependent kinase 13)
- CENPF (centromere protein F)
- CKB (creatine kinase B)
- PPFIBP2 (PPFIB scaffold protein 2)
- HOMER2 (homer scaffold protein 2)
- DGCR8 (DGCR8 microprocessor complex subunit)
- CACNA1G (calcium voltage-gated channel subunit alpha1 G)
- AOC4P (amine oxidase copper containing 4, pseudogene)
- HNF4G (hepatocyte nuclear factor 4 gamma)
- ATP11A (ATPase phospholipid transporting 11A)
- CTRL (chymotrypsin like)
- SLC17A7 (solute carrier family 17 member 7)
- CD44 (CD44 molecule (IN blood group))
- XPO7 (exportin 7)
- LGI1 (leucine rich glioma inactivated 1)
- CAT (catalase)
- ST8SIA3 (ST8 alpha-N-acetyl-neuraminide alpha-2,8-sialyltransferase 3)
- KRT84 (keratin 84)
- SRCAP (Snf2 related CREBBP activator protein)
- PIN1P1 (peptidylprolyl cis/trans isomerase, NIMA-interacting 1 pseudogene 1)
- FYN (FYN proto-oncogene, Src family tyrosine kinase)
- TCERG1 (transcription elongation regulator 1)
- OPLAH (5-oxoprolinase, ATP-hydrolysing)
- P4HA2 (prolyl 4-hydroxylase subunit alpha 2)
- CST8 (cystatin 8)
- EPB41L2 (erythrocyte membrane protein band 4.1 like 2)
- GAR1 (GAR1 ribonucleoprotein)
- EIF4E2 (eukaryotic translation initiation factor 4E family member 2)
- CXCR3 (C-X-C motif chemokine receptor 3)
- POLR1C (RNA polymerase I and III subunit C)
- CDC40 (cell division cycle 40)
- CENPS (centromere protein S)
- PPIL2 (peptidylprolyl isomerase like 2)
- CDKN1C (cyclin dependent kinase inhibitor 1C)
- DSTN (destrin, actin depolymerizing factor)
- C11orf71 (chromosome 11 open reading frame 71)
- DYNLT1 (dynein light chain Tctex-type 1)
- ARHGAP35 (Rho GTPase activating protein 35)
- ITGB5 (integrin subunit beta 5)
- UTP14A (UTP14A small subunit processome component)
- COQ8A (coenzyme Q8A)
- CLEC10A (C-type lectin domain containing 10A)
- ALDH3A2 (aldehyde dehydrogenase 3 family member A2)
- ODR4 (odr-4 GPCR localization factor homolog)
- ATXN2L (ataxin 2 like)
- ARID5B (AT-rich interaction domain 5B)
- INHBE (inhibin subunit beta E)
- ALDOB (aldolase, fructose-bisphosphate B)
- AQP1 (aquaporin 1 (Colton blood group))
- CARD8 (caspase recruitment domain family member 8)
- CYP4A11 (cytochrome P450 family 4 subfamily A member 11)
- TAF1A (TATA-box binding protein associated factor, RNA polymerase I subunit A)
- REG1CP (regenerating family member 1 gamma, pseudogene)
- CLN8 (CLN8 transmembrane ER and ERGIC protein)
- CERS4 (ceramide synthase 4)
- LPCAT4 (lysophosphatidylcholine acyltransferase 4)
- NQO2 (N-ribosyldihydronicotinamide:quinone dehydrogenase 2)
- ECH1 (enoyl-CoA hydratase 1)
- CA14 (carbonic anhydrase 14)
- HFE (homeostatic iron regulator)
- LINC00597 (long independently transcribed non-coding RNA 597)
- LHCGR (luteinizing hormone/choriogonadotropin receptor)
- LILRB3 (leukocyte immunoglobulin like receptor B3)
- SYK (spleen associated tyrosine kinase)
- ADO (2-aminoethanethiol dioxygenase)
- NABP1 (nucleic acid binding protein 1)

Down-regulated or lower (132):
ABCB9, ABCC3, ABHD2, ABHD6, ABI2, ADAM17, ADCK2, ADRA1A, AHCYL2, AKAP13, AKT3, ALDOB, AMZ2, ANK1, ANK2, ANKRD12, APOBEC3G, APOC4, APOE, ARFGEF1, ATF6, ATP5PD, ATP6V1D, B3GALT1, BAZ2A,
BBS4, BCKDHB, BCLAF1, BECN1, BID, BRCA2, BRD3OS, CACNA1I, CAPN3, CASKIN2, CASP7, CBLB, CCDC81, CCL5, CCNC, CD63, CD81, CD86, CDHR1, CDK10, CENPC, CEP135, CHD3, CLEC4E, CLN3,
COIL, CPD, CPNE3, CRISP3, DBP, DHDDS, DHRS7B, DICER1, DKC1, DKFZP434A062, DNPH1, DSP, DST, DTL, DUSP7, DYRK1B, EHMT1, ELK4, ELOB, ELP5, EML3, EP300, EPHB2, EPS8, ERGIC3,
EXOSC1, FAM135A, FKBP1A, GABRR2, GFER, GJB3, GPR85, GPRASP3, GUK1, H2BC5, HFE, HIPK2, HLA-DPA1, HLTF, HMBS, IDS, IDUA, IL16, INSL6, ITSN1, KAZN, KIF1B, KNOP1, LBR, LST1,
MACF1, MAP4K4, MCTP1, NPBWR2, NRAS, NRIP3, OR10J1, OXSM, PAPPA2, PCLAF, PIK3C2B, PIN1, PMM2, PMP22, PSG3, RAB27A, RALB, RBM15B, RNMT, SINHCAF, STAT5B, TENT4A, THRA, TIMCC, TMEM258,
TOR1A, TRAM2, TRIB1, TSPAN4, USP14, ZNF10, ZNF148
